CPC003 HA1E 6H-daunorubicin hydrochloride-10.0
Homo sapiens, Enrichr library LINCS L1000 Chem Pert

Set type: genes differentially expressed after treatment with a drug or compound
Resource: https://clue.io/

Up-regulated or higher (93):
- ADAM17 (ADAM metallopeptidase domain 17)
- ADCK2 (aarF domain containing kinase 2)
- ADRA1A (adrenoceptor alpha 1A)
- AFF1 (ALF transcription elongation factor 1)
- AKAP7 (A-kinase anchoring protein 7)
- AKR1C1 (aldo-keto reductase family 1 member C1)
- ANAPC5 (anaphase promoting complex subunit 5)
- APOBEC3A (apolipoprotein B mRNA editing enzyme catalytic subunit 3A)
- APOBEC3B (apolipoprotein B mRNA editing enzyme catalytic subunit 3B)
- ARG2 (arginase 2)
- ASAP2 (ArfGAP with SH3 domain, ankyrin repeat and PH domain 2)
- ATP2B4 (ATPase plasma membrane Ca2+ transporting 4)
- ATP6V0E1 (ATPase H+ transporting V0 subunit e1)
- BCKDHB (branched chain keto acid dehydrogenase E1 subunit beta)
- BCL6 (BCL6 transcription repressor)
- BMAL1 (basic helix-loop-helix ARNT like 1)
- CDC5L (cell division cycle 5 like)
- CDK10 (cyclin dependent kinase 10)
- CLDN7 (claudin 7)
- CMTM6 (CKLF like MARVEL transmembrane domain containing 6)
- CPNE6 (copine 6)
- CROCCP3 (CROCC pseudogene 3)
- CYP1A2 (cytochrome P450 family 1 subfamily A member 2)
- DPF2 (double PHD fingers 2)
- DRICH1 (aspartate rich 1)
- EDA2R (ectodysplasin A2 receptor)
- EID1 (EP300 interacting inhibitor of differentiation 1)
- EPS8 (EGFR pathway substrate 8, signaling adaptor)
- ETF1 (eukaryotic translation termination factor 1)
- GPRASP3 (G protein-coupled receptor associated sorting protein family member 3)
- H2AZ1 (H2A.Z variant histone 1)
- HFE (homeostatic iron regulator)
- IDUA (alpha-L-iduronidase)
- IGF2R (insulin like growth factor 2 receptor)
- IGFALS (insulin like growth factor binding protein acid labile subunit)
- IGSF3 (immunoglobulin superfamily member 3)
- IL16 (interleukin 16)
- IL17RC (interleukin 17 receptor C)
- ITCH (itchy E3 ubiquitin protein ligase)
- ITGA10 (integrin subunit alpha 10)
- ITGB3 (integrin subunit beta 3)
- ITPK1 (inositol-tetrakisphosphate 1-kinase)
- JAK3 (Janus kinase 3)
- KDSR (3-ketodihydrosphingosine reductase)
- KLHL28 (kelch like family member 28)
- L1CAM (L1 cell adhesion molecule)
- LAMB4 (laminin subunit beta 4)
- LIMK2 (LIM domain kinase 2)
- LINC00115 (long independently transcribed non-coding RNA 115)
- MTMR7 (myotubularin related protein 7)
- MTMR8 (myotubularin related protein 8)
- NABP2 (nucleic acid binding protein 2)
- NEMP1 (nuclear envelope integral membrane protein 1)
- NPAT (nuclear protein, coactivator of histone transcription)
- NPBWR2 (neuropeptides B and W receptor 2)
- NPEPL1 (aminopeptidase like 1)
- NR2F6 (nuclear receptor subfamily 2 group F member 6)
- NTRK2 (neurotrophic receptor tyrosine kinase 2)
- NUDT7 (nudix hydrolase 7)
- OGT (O-linked N-acetylglucosamine (GlcNAc) transferase)
- OPRM1 (opioid receptor mu 1)
- OR10J1 (olfactory receptor family 10 subfamily J member 1)
- PDLIM4 (PDZ and LIM domain 4)
- PHC1 (polyhomeotic homolog 1)
- PKLR (pyruvate kinase L/R)
- PMP22 (peripheral myelin protein 22)
- PMPCA (peptidase, mitochondrial processing subunit alpha)
- PMVK (phosphomevalonate kinase)
- PNLIPRP2 (pancreatic lipase related protein 2 (gene/pseudogene))
- PRAMEF11 (PRAME family member 11)
- PRAMEF12 (PRAME family member 12)
- RARB (retinoic acid receptor beta)
- REEP4 (receptor accessory protein 4)
- RPA1 (replication protein A1)
- RPL18 (ribosomal protein L18)
- RREB1 (ras responsive element binding protein 1)
- SEPTIN6 (septin 6)
- SHTN1 (shootin 1)
- SLC26A1 (solute carrier family 26 member 1)
- SOX11 (SRY-box transcription factor 11)
- SPICE1 (spindle and centriole associated protein 1)
- ST3GAL6 (ST3 beta-galactoside alpha-2,3-sialyltransferase 6)
- SYNRG (synergin gamma)
- TAF1A (TATA-box binding protein associated factor, RNA polymerase I subunit A)
- TBC1D1 (TBC1 domain family member 1)
- TCF12 (transcription factor 12)
- TCF3 (transcription factor 3)
- TM4SF1 (transmembrane 4 L six family member 1)
- TMT1A (thiol methyltransferase 1A)
- TP53AIP1 (tumor protein p53 regulated apoptosis inducing protein 1)
- WNT7A (Wnt family member 7A)
- WSB2 (WD repeat and SOCS box containing 2)
- ZNF821 (zinc finger protein 821)

Down-regulated or lower (156):
CHD7 CCKAR KIF5C CYP4A11 SMNDC1 DDX3X DTNA CALU ACAA1 ZNF783 FN1 BCLAF1 NRIP3 CREBZF SYPL1 FLJ42627 CREBBP DDX4 AMDHD2 SLC19A4P BNIP3L GJB1 PRCP ADH5 CYLD
CARMIL1 ADAMTS7 NPR2 MAPKAPK2 SH3BP5 NUS1P3 AK2 SMG7-AS1 ARL4D ABCD2 CCR9 IL1A JPT2 GTF2E2 PTPRF KRT31 COIL TMCO1 TASOR ATP5MJ HAVCR1 CASP10 ADAM11 AP3S2 MELK
PSMD9 ABCF2 ZBTB3 HLA-B CD6 ZNHIT2 B4GALT1 CEP85 C3 GATA1 ABCA6 TP53BP1 C11orf71 LYRM1 CCDC59 GLP2R PSMD2 CEACAM5 ZC3H7B ELAC1 BIN3-IT1 IPO9 ACTL8 ATP2B3 CALM1
AUP1 AIPL1 DICER1 FDFT1 CDK11A CASP3 CSNK1G1 SPAG7 CCHCR1 RHOV NOTCH1 ANGPTL2 NTAN1 CD7 COPZ2 ALX3 CRBN PHGDH CYP3A7 ENPP1 ARID1A DAP DHTKD1 RALA GPR137
GPC4 FAIM AASS DUS1L ICAM1 EED ASMT ARHGAP25 OPLAH CSTF2T CCN2 KLHL21 DFFB ABCA5 ARID5B LIPA HFE CTF1 PTK2B AURKA HOMER2 CYP3A43 CDC14B SFN KHDC4
NNT FMNL1 FUT3 OXA1L DPYSL3 USP6NL PSPH TCERG1 ITGB3BP FAM162A KIF14 JADE2 SPR FBXL12 FAM149B1 PTPN21 ZNF586 GPR65 RECK FOXC2 BRD4 CEP83 MNAT1 MAP2K5 AQP1
CCL5 AICDA ADCY10 CTRL COL10A1 SORBS3
